# Bortezomib_CHP-212

Organism: Homo sapiens
Source: Harmonizome dataset Tahoe Therapeutics Tahoe 100M Perturbation Atlas
Set type: drug perturbation
Association: gene-drug perturbation associations by differential expression of gene following drug perturbation
Measurement: gene expression by RNA-seq

Bortezomib perturbation in CHP-212 cell line (Tahoe Therapeutics)

Increased expression (100):
- HSP90AA1 (heat shock protein 90 alpha family class A member 1)
- HSP90B1 (heat shock protein 90 beta family member 1)
- VCL (vinculin)
- AKAP12 (A-kinase anchoring protein 12)
- NFAT5 (nuclear factor of activated T cells 5)
- HSP90AB1 (heat shock protein 90 alpha family class B member 1)
- NDRG1 (N-myc downstream regulated 1)
- HSPD1 (heat shock protein family D (Hsp60) member 1)
- SEPTIN9 (septin 9)
- HNRNPA2B1 (heterogeneous nuclear ribonucleoprotein A2/B1)
- EXT1 (exostosin glycosyltransferase 1)
- B2M (beta-2-microglobulin)
- RBPJ (recombination signal binding protein for immunoglobulin kappa J region)
- RPL23 (ribosomal protein L23)
- P4HB (prolyl 4-hydroxylase subunit beta)
- MSI2 (musashi RNA binding protein 2)
- PTMA (prothymosin alpha)
- MEF2A (myocyte enhancer factor 2A)
- LUC7L3 (LUC7 like 3 pre-mRNA splicing factor)
- SMAD3 (SMAD family member 3)
- FN1 (fibronectin 1)
- TIMP3 (TIMP metallopeptidase inhibitor 3)
- RAB7A (RAB7A, member RAS oncogene family)
- ATXN1 (ataxin 1)
- GBE1 (1,4-alpha-glucan branching enzyme 1)
- RPS12 (ribosomal protein S12)
- HSPH1 (heat shock protein family H (Hsp110) member 1)
- HNRNPC (heterogeneous nuclear ribonucleoprotein C)
- REV3L (REV3 like, DNA directed polymerase zeta catalytic subunit)
- SERPINE1 (serpin family E member 1)
- IGFBP3 (insulin like growth factor binding protein 3)
- DTNA (dystrobrevin alpha)
- P4HA1 (prolyl 4-hydroxylase subunit alpha 1)
- HNRNPU (heterogeneous nuclear ribonucleoprotein U)
- DNAJA1 (DnaJ heat shock protein family (Hsp40) member A1)
- EPAS1 (endothelial PAS domain protein 1)
- MCL1 (MCL1 apoptosis regulator, BCL2 family member)
- GPBP1 (GC-rich promoter binding protein 1)
- LOC102724023 (glutamine amidotransferase class 1 domain containing 3B)
- PPP1R15A (protein phosphatase 1 regulatory subunit 15A)
- NPAS2 (neuronal PAS domain protein 2)
- HNRNPA1 (heterogeneous nuclear ribonucleoprotein A1)
- TOMM20 (translocase of outer mitochondrial membrane 20)
- DDIT4 (DNA damage inducible transcript 4)
- CUX1 (cut like homeobox 1)
- RPL37A (ribosomal protein L37a)
- FAM13A (family with sequence similarity 13 member A)
- PFKFB4 (6-phosphofructo-2-kinase/fructose-2,6-biphosphatase 4)
- EEF2 (eukaryotic translation elongation factor 2)
- ST6GALNAC3 (ST6 N-acetylgalactosaminide alpha-2,6-sialyltransferase 3)
- CCDC88A (coiled-coil and HOOK domain protein 88A)
- RPLP1 (ribosomal protein lateral stalk subunit P1)
- ZSWIM6 (zinc finger SWIM-type containing 6)
- PLAT (plasminogen activator, tissue type)
- TOP2A (DNA topoisomerase II alpha)
- DNAJC5 (DnaJ heat shock protein family (Hsp40) member C5)
- PRRC2C (proline rich coiled-coil 2C)
- HSPA1B (heat shock protein family A (Hsp70) member 1B)
- RPL9 (ribosomal protein L9)
- UBR5 (ubiquitin protein ligase E3 component n-recognin 5)
- EGFR (epidermal growth factor receptor)
- NFIB (nuclear factor I B)
- KTN1 (kinectin 1)
- KCNMA1 (potassium calcium-activated channel subfamily M alpha 1)
- HELZ (helicase with zinc finger)
- VEGFA (vascular endothelial growth factor A)
- PDE8A (phosphodiesterase 8A)
- INTS6 (integrator complex subunit 6)
- RACK1 (receptor for activated C kinase 1)
- CDH13 (cadherin 13)
- SIK3 (SIK family kinase 3)
- CENPF (centromere protein F)
- TPM1 (tropomyosin 1)
- ZNF609 (zinc finger protein 609)
- RPS3 (ribosomal protein S3)
- PCBP2 (poly(rC) binding protein 2)
- PLOD2 (procollagen-lysine,2-oxoglutarate 5-dioxygenase 2)
- ASPH (aspartate beta-hydroxylase)
- TPR (translocated promoter region, nuclear basket protein)
- GSE1 (Gse1 coiled-coil protein)
- FUS (FUS DNA/RNA binding protein)
- FNDC3B (fibronectin type III domain containing 3B)
- TMSB10 (thymosin beta 10)
- HMGA2 (high mobility group AT-hook 2)
- BMPR2 (bone morphogenetic protein receptor type 2)
- HIVEP2 (HIVEP zinc finger 2)
- DDX46 (DEAD-box helicase 46)
- ZMIZ1 (zinc finger MIZ-type containing 1)
- HILPDA (hypoxia inducible lipid droplet associated)
- RPL7 (ribosomal protein L7)
- SQSTM1 (sequestosome 1)
- LRRFIP1 (LRR binding FLII interacting protein 1)
- EZR (ezrin)
- CALD1 (caldesmon 1)
- HM13 (histocompatibility minor 13)
- TIMP2 (TIMP metallopeptidase inhibitor 2)
- ARID4B (AT-rich interaction domain 4B)
- PSME4 (proteasome activator subunit 4)
- MYH9 (myosin heavy chain 9)
- RPL27 (ribosomal protein L27)

Decreased expression (100):
- GAPDH (glyceraldehyde-3-phosphate dehydrogenase)
- SYT1 (synaptotagmin 1)
- IGF2 (insulin like growth factor 2)
- LGR5 (leucine rich repeat containing G protein-coupled receptor 5)
- MAP1B (microtubule associated protein 1B)
- TPST1 (tyrosylprotein sulfotransferase 1)
- NCAM2 (neural cell adhesion molecule 2)
- CACNA2D1 (calcium voltage-gated channel auxiliary subunit alpha2delta 1)
- FMN1 (formin 1)
- KLHL13 (kelch like family member 13)
- SOS1 (SOS Ras/Rac guanine nucleotide exchange factor 1)
- HIF1A (hypoxia inducible factor 1 subunit alpha)
- TENT5A (terminal nucleotidyltransferase 5A)
- MEIS2 (Meis homeobox 2)
- AOPEP (aminopeptidase O (putative))
- DLC1 (DLC1 Rho GTPase activating protein)
- PDE3A (phosphodiesterase 3A)
- GULP1 (GULP PTB domain containing engulfment adaptor 1)
- ITPRID2 (ITPR interacting domain containing 2)
- ANGPT1 (angiopoietin 1)
- ZFC3H1 (zinc finger C3H1-type containing)
- DST (dystonin)
- ZNF804A (zinc finger protein 804A)
- LINGO2 (leucine rich repeat and Ig domain containing 2)
- PSD3 (pleckstrin and Sec7 domain containing 3)
- PLCB1 (phospholipase C beta 1)
- PTPRK (protein tyrosine phosphatase receptor type K)
- DISP1 (dispatched RND transporter family member 1)
- HAND2 (heart and neural crest derivatives expressed 2)
- ANKRD17 (ankyrin repeat domain 17)
- TCF7L2 (transcription factor 7 like 2)
- ATRNL1 (attractin like 1)
- PLEKHA5 (pleckstrin homology domain containing A5)
- AKT3 (AKT serine/threonine kinase 3)
- SMARCC1 (SWI/SNF related BAF chromatin remodeling complex subunit C1)
- SCN9A (sodium voltage-gated channel alpha subunit 9)
- LPIN1 (lipin 1)
- DDX17 (DEAD-box helicase 17)
- ARHGAP24 (Rho GTPase activating protein 24)
- TMEM108 (transmembrane protein 108)
- STXBP5 (syntaxin binding protein 5)
- MBD5 (methyl-CpG binding domain protein 5)
- HMBOX1 (homeobox containing 1)
- PDE4D (phosphodiesterase 4D)
- AHR (aryl hydrocarbon receptor)
- ARID5B (AT-rich interaction domain 5B)
- ZMYM2 (zinc finger MYM-type containing 2)
- TRIB2 (tribbles pseudokinase 2)
- CACNB2 (calcium voltage-gated channel auxiliary subunit beta 2)
- SF3B3 (splicing factor 3b subunit 3)
- USP9Y (ubiquitin specific peptidase 9 Y-linked)
- COL1A1 (collagen type I alpha 1 chain)
- ANK3 (ankyrin 3)
- CD36 (CD36 molecule (CD36 blood group))
- MAP3K1 (mitogen-activated protein kinase kinase kinase 1)
- COL3A1 (collagen type III alpha 1 chain)
- NRIP1 (nuclear receptor interacting protein 1)
- RASSF8 (Ras association domain family member 8)
- ADGRL2 (adhesion G protein-coupled receptor L2)
- SLC38A2 (solute carrier family 38 member 2)
- GLCCI1 (glucocorticoid induced 1)
- GNG2 (G protein subunit gamma 2)
- FTL (ferritin light chain)
- CD46 (CD46 molecule)
- UNC5C (unc-5 netrin receptor C)
- SH3PXD2B (SH3 and PX domains 2B)
- PTPN13 (protein tyrosine phosphatase non-receptor type 13)
- NRP1 (neuropilin 1)
- SH3BP5 (SH3 domain binding protein 5)
- TBL1XR1 (TBL1X/Y related 1)
- FRMD4A (FERM domain containing 4A)
- GNA13 (G protein subunit alpha 13)
- PHACTR2 (phosphatase and actin regulator 2)
- ZFHX4 (zinc finger homeobox 4)
- SIK2 (salt inducible kinase 2)
- RALYL (RALY RNA binding protein like)
- PTPRE (protein tyrosine phosphatase receptor type E)
- TAS2R14 (taste 2 receptor member 14)
- FAM107B (family with sequence similarity 107 member B)
- MDM2 (MDM2 proto-oncogene)
- PTPRD (protein tyrosine phosphatase receptor type D)
- GAREM1 (GRB2 associated regulator of MAPK1 subtype 1)
- PCDH9 (protocadherin 9)
- ENPP2 (ectonucleotide pyrophosphatase/phosphodiesterase 2)
- GAB2 (GRB2 associated binding protein 2)
- ZBTB20 (zinc finger and BTB domain containing 20)
- ARHGAP5 (Rho GTPase activating protein 5)
- FDFT1 (farnesyl-diphosphate farnesyltransferase 1)
- ICE1 (interactor of little elongation complex ELL subunit 1)
- PRKD1 (protein kinase D1)
- CRH (corticotropin releasing hormone)
- GPC5 (glypican 5)
- CCNL1 (cyclin L1)
- ANTXR2 (ANTXR cell adhesion molecule 2)
- CCDC50 (coiled-coil domain containing 50)
- TNFRSF19 (TNF receptor superfamily member 19)
- GATAD2B (GATA zinc finger domain containing 2B)
- ATG5 (autophagy related 5)
- LRP1B (LDL receptor related protein 1B)
- AP3B1 (adaptor related protein complex 3 subunit beta 1)
